Silenced gene: ZNF493
Species: Homo sapiens
Database: CM4AI KOLF21J CRISPRi Gene Perturbation Atlas, Harmonizome

Up-regulated genes (272):
ABCA10, ABCG5, ACVRL1, ACY3, ADAD2, ADAM2, ADAMTS20, ADGRE3, ADRA1B, ALLC, AMBN, AMER3, ANKRD11, AQP7, AREG, ARHGAP20, ARMCX5-GPRASP2, ARR3, ASB9, ATE1, ATP2B3, B4GALNT2, BARX2, BATF2, BIRC3,
BIVM, BLTP2, BPIFB4, C13orf46, C1orf232, C1QA, CA6, CACNG1, CALHM1, CAMK2B, CASQ2, CATIP, CBLIF, CBR3, CCDC27, CCNB3, CCR4, CCR8, CD226, CD28, CENPP, CHRFAM7A, CHRNB3, CIMAP1D, CLCA1,
CLEC2A, CLU, CPA2, CR1L, CRCP, CST3, CYP1A1, CYP2E1, DAO, DAZAP2, DDAH1, DENND6B, DET1, DIRAS2, DMP1, DNAI2, DNASE1L2, DND1, DPEP2, DQX1, DRC1, DRC5, DUSP29, ECM1, ELAVL4,
ELF5, ELOC, ELOVL2, EOMES, ERFL, ERICH6B, ESYT2, EZHIP, F2RL3, FABP1, FAM107A, FAM151A, FAM167A, FAM170A, FAM193A, FAM25A, FANCD2OS, FCRL3, FMO3, FOSL1, FOXL2, GABRA6, GASK1B, GBP6, GGTA1,
GJB3, GJC2, GLP2R, GNMT, GPR171, GPR26, GPR37L1, HAMP, HAVCR1, HDAC10, HEXB, HMX3, HNF1B, HPGDS, HSPA4L, HTR3B, ICAM4, IGIP, IKZF2, IKZF3, IL17C, IL18R1, IL19, IL40, INSIG1,
INSM1, IRX1, IRX4, ITGA8, KCNE1, KCNE4, KCNH8, KCNMB1, KCNS2, KCTD21, KIAA1210, KIF16B, KISS1, KL, KLHL35, KRT15, LCT, LGSN, LHX9, LIME1, LMNA, LRRC10B, LRRC52, LYVE1, MAEL,
MAG, MAP3K7CL, MAPRE1, MARCHF1, MARCHF4, MIA, MILR1, MT4, MTCP1, MYLK2, MYPN, NEK5, NHLRC1, NHLRC4, NOX3, NPIPB9, NRG1, NRN1L, NUPR1, NXPE1, NYX, OBSL1, OC90, OR10A2, OR10AG1,
OR14A16, OR2A25, OR3A2, OR51I2, OR51L1, OR51M1, OR52A5, OR52N2, OR9Q1, OVOL3, P2RX2, P2RY14, P2RY8, PADI6, PANO1, PARP2, PAXIP1, PDZD9, PDZRN4, PIR, PLGLB2, PLN, PMP2, POU2AF1, PRSS38,
PTPRH, QNG1, QRFP, RAB6C, RAD51AP2, RASGRF1, RFX7, RGPD4, RHEX, RNASE12, RNASE6, RSAD2, RTL9, SAR1A, SCNN1D, SCNN1G, SEPHS2, SERINC4, SETSIP, SGK3, SHPK, SLC22A24, SLC22A7, SLC5A1, SLC6A13,
SLC6A2, SLC7A4, SLCO1C1, SLITRK6, SMIM22, SNTN, SOHLH1, SPDYE8, SPHK1, SPX, SUN3, TBX1, TDRD1, TENT5D, TEX13B, TEX35, TFAP2C, TGM4, TGM5, TMEM132E, TMEM245, TMEM53, TMEM64, TPSAB1, TRANK1,
TRAPPC3, TUBA3D, TUBB1, TXNL1, UGT2A1, VAV1, VLDLR, WARS1, WDR93, WFDC5, WNT16, WRNIP1, WT1, YTHDC1, ZNF354B, ZNF492, ZNF556, ZNF581, ZNF613, ZNF628, ZNF749, ZNF783
